Organism: Homo sapiens
Source: Enrichr library L1000 Kinase and GPCR Perturbations
Set type: genes differentially expressed after knockdown, knockout, mutation or overexpression of the named gene
Resource: https://clue.io/

Up-regulated or higher (300):
HR44, PCDH1, ADGRF1, FGF18, DNAI2, NF2, ZFTRAF1, SH3GLB2, ABCB9, FGF21, DDX42, PCDHA6, RPS28, DRD5, CCNA1, NBR2, RAD17, SEMA5A, ZC3H7B, NCDN, PGPEP1, RNPS1, KEL, RNASEH1, GRTP1,
PITX3, SLC38A3, SPATA7, FYCO1, RNF103, TTLL12, KATNIP, LRRC36, CACNA1F, SEC22B, LIN37, CACNA1G, PKP2, KHDRBS2, SEC63, IDO1, ZNF573, PRRG3, RANGAP1, RASGRP2, MYF5, FOXO4, HADHB, SSBP2, ZNF154,
AGGF1, PDE4DIP, CACNA1B, RPUSD2, OPRL1, AIRE, SGTA, DESI1, CAMKMT, SLC22A7, MED17, RAP1GAP2, XYLB, BAG1, ATP11B, PTCH2, ADORA1, ZNF79, GPRIN2, PLEC, ZNF334, L3MBTL1, TEP1, S1PR5, CNOT4,
MCCC1, NARF, CHRNB4, NPC1, TTC23, ZNF75D, POLR1C, KIF26B, TRH, CATSPERZ, BAG5, THPO, FCHO1, LOC100294145, SNX17, MINDY2, INSR, PRICKLE3, FASTKD4, KDM5A, GADD45GIP1, TRABD, PRKCE, P2RX1, SRSF8,
RRP12, MAST1, PKLR, KLHL12, TAF7, WDR45, MUTYH, HEXA, H2AC4, AKT2, TUBG2, BTNL3, ELL, RPL13A, KCNIP2, MYB, GIPR, AVEN, TOB2, NCR2, SLC4A3, HMBOX1, ADAMTSL2, CLSPN, MEX3C,
HES2, OR10J1, SLC9A2, TRMT1L, MMP24, HRH3, DYNLT3, XPNPEP1, PDE12, TP53BP1, GRAMD2B, CSRNP3, TP73, ATP8B3, GSS, EPHB3, SIRT3, RS1, ARID3B, MAPK4, MASP2, KLKB1, C2CD2, BRF1, AKAP13,
BAIAP2, NUP42, PAOX, PES1, PREP, EID1, ATP5F1B, TM2D3, ZNF606, H4C6, NKX2-8, ZFPL1, MRTFA, FUT3, LZTS1, AGPAT5, CRX, MED9, KCNF1, TG, MAPK8IP3, ST8SIA3, HTR4, TLX2, TTLL7,
GSC2, SSTR1, NRDE2, ADAM11, DUSP7, RASAL2, NISCH, NPAS1, CALY, IFI30, HACL2, RPS26, TCF20, TSKS, ZNF211, HOXC13, SNRNP70, ADAMTS7, TAS2R3, CDK13, RPL28, DPM1, PNPLA2, IL36G, PDCD11,
GFOD1, HEYL, RIMS3, DIMT1, ILF2, ZNF440, CLDN16, RBM41, MGAT3, OR3A2, DCTN1, EVX1, ADAT1, PNRC1, PHF21A, SH3BP5, APOBR, CANT1, NEUROG3, CCT8, ROPN1B, CDH4, PRDM14, TAF1D, WIPF2,
CCR3, SIX5, H2BC9, KLHL21, IGSF9B, NPHP4, USP22, PLA2G2E, CASKIN2, ADISSP, ZNF137P, THBS3, NOP14-AS1, SLC44A1, SATB1, PHIP, GPR3, FPR2, DRD1, EIF2B4, MIEF1, AP5Z1, CDH15, OR2H2, STAP2,
SCN8A, H2BC6, HTRA2, TMEM94, PODNL1, RHCG, FGF5, TTC22, DNAJC4, C22orf46P, HSPA4, RRP9, PSG7, LYPLA2, MRPL46, MGC2752, RPL4, PKD1, CDK16, SPIN1, IGBP1, ARID5B, AVPR1A, EIF3G, RBMXL2,
TIPARP, P2RX2, ARPP21, DCUN1D4, NAP1L3, ATG12, CTIF, PIGB, SIGLEC8, FN3K, ACKR2, GTF2A1, FRMPD1, ZNF589, ZNF787, TCEAL4, CCNK, ZNF292, MAP2K5, DLGAP4, SEPTIN4, NOVA2, ALLC, SEC14L4, CLASP2

Down-regulated or lower (300):
ABCB11, ABI1, ACTL7A, ADAMTS9, ADAMTSL4, ADCY10, ADGRE3, AGTR2, AMELY, ANAPC13, ANKHD1, ANKMY1, ANKRD40, ANO10, APOBEC3G, ARHGEF12, ARR3, ATP13A2, ATP5IF1, ATP6V1D, B4GALT3, BCS1L, BICD2, BIRC5, BLMH,
BMP1, BRCA2, BUB1, C12orf43, C1D, C1orf105, CAMK2A, CAPZB, CCDC91, CDC25A, CDC25C, CDC45, CDC5L, CDC6, CDH8, CDK2, CEACAM21, CEBPA, CENPI, CHEK2, CHRD, CHRM2, CILP, CLCA1, CLDN9,
CLIP1, CMTM6, COG2, COPA, CPAP, CRB1, CTDSPL, CTSL, CXCL2, CYP7B1, DCAF7, DCK, DCLRE1B, DCUN1D1, DGCR11, DGCR8, DHFR, DLL3, DMTF1, DNAH2, DNAJC16, DNM1, DONSON, DPP3, DSCC1,
EFCAB14, EHMT1, ENG, EPB41L5, ERCC8, FAM76A, FANCA, FANCC, FANCG, FBXO34, FBXO5, FHL3, FLCN, FLOT2, FMO6P, FRS2, GDE1, GDF2, GEMIN2, GET1, GFRA4, GINS3, GIP, GLB1, GLE1,
GLT8D1, GNAS, GNL3LP1, GOLGA2P5, GPATCH2, GPR19, GPR21, GPT, GRM2, GSR, GTSE1, GUCY1A2, HAUS4, HAVCR1, HIRA, HSBP1, HSD17B3, HYI, IDI2-AS1, IFNA16, IGHG1, IL10RB, IL1RAPL2, IL21, INCENP,
INPPL1, IQCB1, IQSEC2, ITGAE, ITIH4, ITPKB, KCNAB3, KCNC3, KCNE5, KCTD9, KIR3DS1, KLHL22, KPNA3, KRT36, KRT38, KRT85, KRTAP1-3, LAMP1, LARP7, LMO1, LOC100128640, LOC100499177, LRRFIP2, LSM5, LSS,
MAGEA10, MAGOH2P, MAP3K19, MAPK13, MCM3AP, MFN1, MIA2, MIOS, MLN, MPZL1, MRM2, MT2A, MTMR2, MTNR1B, NAA11, NACA4P, NCAPH, NDST4, NECAB3, NELL1, NEUROD4, NFKB1, NME8, NOS1, NRP1,
NUP205, NUP93, OAS3, OCA2, OR2F1, OR7A5, OR7E156P, OSGEPL1, PAK1IP1, PAK4, PAN2, PCDHA2, PDCD2, PDE1C, PDE4D, PDHB, PHEX, PHF7, PHTF2, PIGC, PIGO, PIK3C2B, PKN1, PLEKHB2, PLEKHO1,
PLEKHS1, PLK1, PMS2P2, POLR2D, POM121L9P, POU6F1, PRKAA2, PRKRIP1, PRND, PRR3, PSMA3, PSMD1, PSME3, PTPN13, PTPRJ, PYCR3, RAB14, RAB27A, RANBP1, RASA3, RBL1, RBL2, RFC3, RINT1, RNF17,
RPA2, RPIA, RPL21, RPL27, RPL32, RPL41, RPL9, RPN1, RPS15A, RPS3A, RPSA, RRAGD, RRM1, RRP15, RRP8, RTRAF, SARS2, SCAND2P, SCD, SCNN1G, SCTR, SEC13, SH2D3C, SKA1, SLC30A5,
SLC35F2, SLC35F5, SLC37A4, SLCO2B1, SMIM2, SNAP23, SP140, SP2, SSR1, STAM2, STARD3, STAT2, SURF2, SYT2, TAAR3P, TAF5, TAS2R1, TAS2R4, TBX5, TEX28, THAP10, TIMELESS, TIMM9, TLK1, TMEM209,
TMEM214, TMEM248, TMEM39B, TMEM50A, TMOD1, TRAF4, TRMO, TSPO2, TUBA1B, UBE2L3, UBE2L6, UBOX5, UCHL5, UQCR10, UTP18, YAF2, YARS2, ZBTB44, ZDHHC6, ZFP37, ZMYM1, ZNF212, ZNF510, ZNF816, ZP2

Gene list: MASTL knockdown 96h A375
